# Oleic acid_LS 180

Organism: Homo sapiens
Source: Harmonizome dataset Tahoe Therapeutics Tahoe 100M Perturbation Atlas
Set type: drug perturbation
Association: gene-drug perturbation associations by differential expression of gene following drug perturbation
Measurement: gene expression by RNA-seq

Oleic acid perturbation in LS 180 cell line (Tahoe Therapeutics)

Increased expression (100):
KRT18, SLC12A2, FTH1, LMO7, FAT1, SPTBN1, EEF2, ATP1B1, DSPP, H1-0, KRT8, AHNAK, HSP90AB1, EZR, ASPH, EXT1, ITGA6, LOC112694756, AFF1, PLEC, MYO1E, ALCAM, PDIA4, DSG2, EEF1A1,
NFAT5, EMP1, LGR4, IQGAP1, CLCN3, EREG, GAREM1, AKAP13, TGFBR3, UBE2H, PDE4D, ARHGAP21, YWHAZ, APP, MACF1, ANXA2, HSPA8, KLF5, SPTAN1, MYO5B, PPP3CA, EHF, PDZD8, ERC2, CD44,
CDH17, SHROOM3, JMJD1C, USP6NL, GAPDH, NPM1, BZW1, PSD3, HSP90AA1, PARD3B, EGFR, CEACAM5, MED13, CRIM1, SOX9, ITGA2, EIF4G2, SVIL, ABLIM1, SIK3, CADPS, MARCHF3, NAB1, TBC1D8, SERINC5,
HDLBP, PELI1, FLNB, ARHGAP42, MYH9, HNRNPA2B1, PGK1, CLIP2, PITPNC1, EPS8, SEPTIN9, ABHD2, ATP2B1, CRY1, SFTPA2, LPP, FOXO1, TPM3, UNC13B, LDHA, TRPS1, TMSB4X, ALDH3A2, TXNRD1, MYOF

Decreased expression (100):
MUC6, TMSB10, NPSR1, RPL35A, MUC5AC, VCL, RPL9, GPHN, TPT1, NDRG1, RBPJ, GBE1, S100P, RPLP2, TNS4, GOLGA4, RPL31, FAM13A, EGR1, RPL23, MUC5B, PTMA, HSPA5, RPS23, RPS19,
RPL37A, RPS29, IARS1, PNISR, BCKDHB, HMGA1, FTL, BCAT1, INSIG1, RPL5, ANTXR2, PHLDA1, RPL34, RPL36, CALB1, RPS24, GFPT1, HERPUD1, NUPR1, PRELID2, DENND1A, RAB6A, RPLP1, ATP5F1B, TFF1,
RPS6, RBM39, UQCRB, RNF43, RPS13, IMMP2L, RPL28, MDM2, TFF3, MON2, RPS6KA5, SETD5, ANKRD10, BACE2, PPP2R5C, FOSL1, SCD, LRCH1, RPS3, SLC7A11, EIF1, ATF4, TAF1D, UBA6, RPS8,
HM13, PABPN1, RAB3GAP1, FERMT1, ESRP1, PFN1, RPL26, PCCA, ITPR2, FDPS, RPL11, GRB10, RPS25, ISG15, WSB1, MAML2, RBM25, PTP4A2, ANXA3, HILPDA, AGR2, RPS21, CD46, POLR2A, PDXK
